Gene list: LJP006 LNCAP 24H-GDC-0941-3.33
Species: Homo sapiens
Database: Enrichr library LINCS L1000 Chem Pert
Set type: genes differentially expressed after treatment with a drug or compound
Resource: https://clue.io/

Up-regulated or higher (93):
AZGP1 TMEM259 COL4A5 MME LDOC1 MAN2A1 BCAM BPTF PEG10 SDC4 JADE2 SPOCK1 SLC25A6 HLA-DPA1 EIF4B LAMB2 OGT HSD17B11 LAMP2 SAT1 TRA2A RPL31 ANKRD36B H2BC5 SLC35E2B
AMACR LOC100272216 PILRB GPR137B IDUA KDM4B ABCC4 ADIRF CFB AIM2 RASSF2 MLPH SRPX LTBR WNK1 SH3BGRL OSBPL10 IFI27 CCNG2 NPIPB3 PTN GUSBP3 HLA-DRA PLEKHB1 NOP53
RGL2 IRS2 SPATA20 RBPJ CST3 BEX4 GOLGA8A TXNIP IRS1 CAMLG P4HTM MZF1 CCNG1 PLXNB1 FOXO4 HBP1 PLEKHA5 ZNF91 ATM COLEC12 LGALS8 HPGD SELENOP BASP1 TPP1
MT1E FUT8 SCG5 ECHDC2 KRT8 HEATR1 ERBB3 BNIP3L GOLGA8B ZKSCAN1 SGK1 PDZD2 EGR1 CCNL2 LGALS3BP SNAI2 IGFBP3 MAN2B1

Down-regulated or lower (185):
ATAD2, E2F8, PNP, ANP32E, ZWILCH, TPX2, TIMELESS, MCM5, CCNE2, PCNA, POLA2, VRK1, ASF1B, EBP, TUBG1, SMC2, LSM4, CDCA3, PCLAF, PTP4A1, CDC45, NEK2, FANCI, ATF3, MKI67,
H4C3, PIR, CDCA4, DTL, EIF4EBP1, DCK, NEMP1, RRM2, LMNB1, KIF11, SKP2, NUSAP1, RNASEH2A, RMI1, PLK1, YKT6, HELLS, UBE2C, CHEK1, CENPU, GINS2, CDC25B, LTF, NCAPG, DBF4,
MCAM, PSPH, BIRC5, CDC6, CEBPG, CDC20, BUB1B, KIF15, PARP2, NDC80, PRIM1, TMEM47, SPAG5, HJURP, PLK4, MCM6, FEN1, SMC4, EXO1, MCM2, CCNB2, AURKA, APOBEC3B, IL7R, RFC5,
MCM3, KIF23, AKR1B10, ALDH7A1, FADS2, CDK2, MYBL2, MELK, RFC3, ZWINT, EZH2, CENPE, MCM7, PBK, DNAJC9, ESPL1, CDC25A, KIF20A, CKS1B, PDSS1, NCBP1, GCLM, RFC4, RFC2, OLFM1,
TYMS, TK1, USP1, CCNF, TOP2A, BRCA1, CENPM, LRIF1, AK1, DSCC1, CDT1, UCHL5, CCNA2, PTTG1, PPP2R1B, OIP5, CHEK2, TRIP13, DONSON, MSH2, STMN1, NCAPH, IGL, TACC3, POLE2,
NCAPG2, KIF18B, KIF4A, GINS1, RRM1, MCM4, TTK, SAC3D1, H2AX, BLM, MAD2L1, ECT2, CDKN3, DHFR, FOXM1, BUB1, GTSE1, DEPDC1, S100A8, EXOSC8, SPC25, MARS1, RACGAP1, LIG1, CDK1,
DLGAP5, TMPO, TUBB4B, MYBL1, LBR, RAD51, NEIL3, TUBB3, RAD51AP1, AKR1C3, CKS2, PMAIP1, CENPA, PIMREG, PHGDH, DKK1, NQO1, SHCBP1, IMPA2, RPL39L, STIL, RBBP8, ERAP2, PRC1, HMMR,
CEP55, MCM10, CDCA8, ACAT2, RANBP1, ASPM, HMGB2, CENPF, PSAT1, UBE2S
